Organism: Homo sapiens
Source: Enrichr library RNAseq Automatic GEO Signatures Human
Set type: genes differentially expressed between conditions of a GEO RNA-seq study

Up-regulated or higher (250):
AAK1, ABCC4, ABCG1, ABCG2, ACHE, ACSL3, ADCY5, AHR, AHRR, AKIRIN2, AKR1C2, ALCAM, ANXA2, ANXA3, APOD, APOL2, AQP3, ATF3, ATF4, ATXN1, BAMBI, BASP1, BBC3, BCAR1, BCAR3,
BCAS1, BCL3, BCL9L, BDKRB2, BMERB1, BMP7, BTG2, CACNG4, CAMK2N1, CD24, CD55, CDKN1A, CDKN2B, CDYL, CDYL2, CEBPG, CH507-42P11.8, CLDN4, CLU, COBL, COL16A1, COL5A1, CORO2A, CPE, CTNND2,
CYP1A1, DDIT3, DMRTA1, DNAJB9, DOP1B, DTNA, DTX3L, DUSP1, DUSP10, DUSP4, DUSP8, EDN1, EIF2AK3, ELF3, ENC1, EPAS1, ERC2, ERN1, ETS2, EZR, FADS3, FAM107B, FAM174B, FILIP1L, FSTL4,
FTH1, G6PD, GADD45A, GDF15, GPRC5A, HELZ2, HERPUD1, HMOX1, HSPA5, HYOU1, ICAM1, ID3, IER5L, IFI44L, IFI6, IFIH1, IFIT1, IFIT5, IFNGR1, IGFBP3, IL4R, INHBB, IRF1, IRF6, IRF7,
IRF9, ISG15, ISG20, ITGA3, ITGB6, ITPR1, JUN, JUNB, KIAA0513, KIF5C, KLF4, KLF6, KLRG2, KRT80, KRT81, KRTAP5-2, L1CAM, LAMC1, LHFPL2, LURAP1L, MAFK, MAOB, MAP1B, MAP7D1, MARS1,
MB21D2, MCAM, MEF2D, MGAT4B, MGLL, MICAL1, MIDN, MISP, MKNK2, MTCL1, MVP, MYH14, MYH9, MYLIP, MYO18A, MYO1B, MYO5A, N4BP3, NCOA1, NEDD9, NFKB2, NFKBIA, NOS3, NQO1, NR3C1,
NRCAM, NRP1, NTN4, NUFIP2, OAS3, OPTN, PARP12, PARP14, PARP9, PCSK6, PDLIM1, PHLDB2, PMEPA1, PPL, PPP1R15A, PPP2R5B, PSAP, PTPN21, PTPRK, RAB11FIP1, RASD1, RASEF, RFTN1, RHOV, RIGI,
RND1, RND3, RNF144B, RNF43, RPS6KA2, RPS6KL1, RUNX1, S100A10, S100A6, S100P, S1PR3, SAMD4A, SAT1, SDC1, SEC24D, SERHL2, SESN2, SH3BGRL, SH3BP4, SHISA2, SLC12A2, SLC3A2, SLC6A8, SLC6A9, SLC7A11,
SLC9A1, SLC9A7, SMAD3, SOCS2, SOX9, SP6, SPATA13, SQSTM1, ST3GAL1, ST3GAL4, ST6GAL1, STAT1, STAT3, STK40, STON2, STX3, SYNGR3, SYNPO, TANC2, TAP1, TAP2, TAX1BP3, TENT5A, TFPI, TGFB2,
TGFBI, TGFBR2, TIMP2, TIMP3, TMPRSS2, TNFRSF12A, TNFRSF21, TP53INP1, TRIB1, TRIB3, TRIM16, TRIM16L, TSPAN1, TTC9, TUBA1A, TUBB2A, TUBB3, TUFT1, TXNRD1, UNC5B, VTCN1, ZFP36L1, ZFP36L2, ZNFX1, ZYX

Down-regulated or lower (250):
ABCA12, ADAMTS19, ADCY1, ADD3, ADRA2A, AGR2, ALDOC, AMFR, ANLN, ANP32E, AP1S2, ARHGAP11A, ARHGAP11B, ARHGEF19, ARHGEF26, ARL3, ARLN, ASF1B, ASPM, ATAD2, AURKA, BCL2, BIRC5, BLM, BNIP3,
BRCA1, BRCA2, BRIP1, BUB1, BUB1B, C21orf58, C5AR2, C6orf141, CASP14, CAV1, CBX5, CCDC14, CCDC170, CCHCR1, CCN5, CCNA2, CCNB1, CCNB2, CCND1, CD44, CD47, CDC20, CDC6, CDCA3, CDCA5,
CDCA7L, CDCA8, CDK1, CDK2, CDT1, CENPF, CENPU, CHD3, CIT, CKS1B, COPS9, COX6C, CREB3L4, CXCL12, CYP4F11, DARS2, DCPH1, DEPDC1, DHFR, DHTKD1, DLC1, DNM1, DOC2A, DSCAM, E2F1,
E2F2, ELAPOR1, ELOVL2, ELP2, ESPL1, ETNK2, EVL, FAM111B, FAM234B, FANCA, FANCD2, FANCI, FEN1, FER1L4, FOXM1, FREM2, GAPDH, GFRA1, GINS1, GJA1, GLA, GREB1, GRIK3, H2AX, H2AZ1,
HELLS, HJURP, HMGB1, HMGB2, HMGN2, IER3, IGF1R, IGFBP4, INPP4B, IQGAP3, ISOC1, JAK2, KIF11, KIF15, KIF18B, KIF20A, KIF20B, KIF23, KIF2C, KIF4A, KIFC1, KNL1, KNTC1, KRT18, KRT8,
LDHA, LIG1, LMNB1, LRP1, MAD2L1, MCM10, MCM2, MCM3, MCM4, MCM5, MCM6, MCM7, MED13L, MELK, MIF, MKI67, MREG, MYB, MYBL1, MYBL2, MYL6B, MYO16, NASP, NCAPD2, NCAPG2,
NDRG1, NHERF1, NPY1R, NUSAP1, OLFM1, OPHN1, PAICS, PAN2, PCLAF, PCNA, PDK1, PDZK1, PFKM, PGAM1, PGK1, PGR, PIK3R1, PKIB, PKM, PKMYT1, PLIN4, PLIN5, PLK1, PLOD2, POLQ,
PPFIA4, PPM1K, PRC1, PREX1, PRR11, RAB31, RACGAP1, RAD51C, RAMP1, RAPGEFL1, RBBP8, RBPMS, RECQL4, RFC3, RHOBTB1, RNASEH2A, RP11-673C5.1, RRM2, SFXN2, SGK3, SHMT1, SIAH2, SKA2, SKP2, SLC39A6,
SLC6A14, SMC2, SMC4, SORD, SPAG5, SPANXA1, SPANXA2, SPOCD1, SPTSSB, STC2, STMN1, SULF1, SYNE2, SYTL4, SYTL5, TACC3, TEX14, TFF1, TGIF2, THBS1, THSD4, TICRR, TIMELESS, TK1, TMEM164,
TMEM64, TMPO, TMPRSS13, TMT1A, TONSL, TOP2A, TPBG, TPD52L1, TPI1, TPX2, TRAF3IP2, TROAP, TSKU, TUBA1B, TYMS, UBE2C, UHRF1, UNG, WDR62, XBP1, XRCC2, YJEFN3, ZNF367, ZNF703, ZWINT

Gene list: H3B05942 E2 Standard Care GSE115609 2
Study: GSE115609
